# GSE137136 ProInflamCytokine Hs EndoC--H1

Organism: Homo sapiens
Source: Enrichr library Diabetes Perturbations GEO 2022
Set type: genes differentially expressed in disease samples or models against controls
Resource: https://appyters.maayanlab.cloud/#/Gene_Expression_T2D_Signatures

Down-regulated or lower (218):
IFI30, IFIT5, HLA-G, VNN2, TRIM34, PLEKHG1, B2M, ICAM5, PSMB10, GBP3, SLC28A3, ETV7, TAPBP, FBXO6, PSME2, COL14A1, IL15, LTB, SAA2, SEMA3D, UBA7, SLC35F1, UBE2L6, CASP10, APOL2,
CLIC5, LIPH, BIRC3, SP100, PLA2G4C, MT1E, SYNPO2, FAT3, PIK3AP1, EHF, PARP14, CXCL9, CFB, NEURL3, ISG15, PARP10, TRIM22, SOCS3, APOBEC3G, KLHDC7B, SP140, TAP2, CLDN10, SP110, L3MBTL4,
CETP, ISG20, IFI35, OLFML3, APOBEC3D, IRF9, SAMD4A, PARP12, LYN, MX1, JAK2, PSMB8, FAS, VAMP5, RNF213, ATP11C, IFIT3, CYSLTR2, STX11, PXT1, HLA-DMB, CXCL8, TNF, BLNK, LAP3,
BST2, EPSTI1, HLA-F, HLA-DOB, IFITM1, IL32, DDO, LAMP3, HLA-A, SEC16B, IL15RA, CXCL2, C3, PATL2, ZNF536, RIPK2, GRIP2, HAPLN3, NNMT, RTP4, HLA-E, ATF3, CD274, EGFR, CH25H,
GABRB1, LGALS14, CASP4, STAT1, SERPING1, LRRTM2, GSDMD, BCO1, CXCL10, ERAP2, RUFY4, NUGGC, IFIH1, TAP1, PARP3, GBP1, HLA-DRA, MAP3K8, CTSO, PSMB9, CD7, C4A, RSAD2, OAS1, CLC,
CA4, CD74, ACSS1, TRIM21, SOWAHD, C1QB, MT2A, BTN3A3, GIMAP2, XAF1, DPYD, CTRL, TBX21, APOL3, LGALS13, SOCS1, C4B, INSL4, LRRC4C, APOL1, HSPA6, CASP1, SLC17A8, C1R, IFI27,
ICAM1, CD38, GRIK4, CIITA, HLA-B, SAMD9L, BTC, CCK, HSH2D, KCNA1, HLA-DPA1, NAT8, BTN3A1, CSF1, HLA-C, SLC15A3, CTSS, APOBEC3C, ACSL5, PLA1A, IRF1, LY6E, IL12RB1, OASL, IDO1,
C1QTNF4, GBP5, TRIM69, OR2I1, IL12A, MLKL, SEMA3E, APOL6, MGAM2, PSTPIP2, DTX3L, CIMAP1B, IFIT1, NMI, ITIH6, IFIT2, PLEK, HOPX, GBP2, UBD, CCND1, SECTM1, TYMP, PIGR, SMTNL1,
TAPBPL, IL18BP, CXCL11, NLRC5, PARP9, GBP6, BATF2, EBI3, GBP4, DCC, FBXO39, CXCL1, BTN3A2, MVP, S1PR1, RAG1, C2, DDX60

Study: GSE137136
